Deacetylase Ontogeny Maintenance Tissue-Resident GSE122393 1
Mus musculus, Enrichr library RNAseq Automatic GEO Signatures Mouse

Study: GSE122393
Set type: genes differentially expressed between conditions of a GEO RNA-seq study

Up-regulated or higher (250):
Abca1, Abcc3, Acod1, Adam8, Adgre1, Adgre5, AI607873, Aif1, Alox15, Ap1b1, Apoc1, Apoc2, Apoe, Aqp3, Areg, Arhgap25, Arl5c, Atf3, Blvrb, Bmp2, Bst2, Btg2, C1qa, C1qb, C1qc,
C3ar1, C5ar1, Cbr2, Ccl12, Ccl2, Ccl24, Ccl3, Ccl4, Ccl7, Ccrl2, Cd200r3, Cd300ld, Cd38, Cd5l, Cd63, Cd69, Cd7, Cd74, Cd83, Cd86, Cited2, Ckb, Col3a1, Cpa3, Crybb1,
Csf1, Csf1r, Csf2, Ctsb, Ctsc, Ctse, Cx3cr1, Cxcl2, Cyp11a1, Dab2, Dnaja1, Dnajb1, Dusp1, Dusp2, Dusp6, Ecm1, Egr1, Ehd4, Entpd1, Epb41l3, Etv5, Evi2a, F13a1, Fcgr1, Fcgr2b,
Fcgr4, Fcna, Fgd2, Fgfr1, Fgl2, Folr2, Fos, Fosb, Frmd4b, Fyb1, Fyn, Gas6, Gas7, Gata2, Gatm, Gbp7, Gpr65, Grap, Gzmb, H3f3b, Hdc, Hgsnat, Hmga1b, Hmox1, Hs3st1,
Hspa1a, Hspa8, Icam1, Ier3, Ifi27l2a, Ifit2, Ifit3, Ifitm1, Ifitm2, Ifitm3, Igfbp4, Il10ra, Il1a, Il1b, Il1rl1, Il21r, Irf1, Irf7, Isg15, Itgam, Itgb3, Itgb7, Itk, Itm2b, Jdp2,
Jun, Jund, Kctd12, Klf2, Klf6, Lacc1, Lair1, Lgals3bp, Lgals9, Lgmn, Lilrb4b, Limd2, Lpcat2, Lyve1, Lyz1, Maf, Mafb, Marcks, Marcksl1, Marco, Mcpt8, Mef2c, Mlxipl, Mmp2, Mmp9,
Mrc1, Ms4a4a, Ms4a6b, Ms4a7, Msr1, Ndst1, Nedd4, Nfe2l2, Nfkbid, Nfkbiz, Nfxl1, Ninj1, Nlrp3, Npl, Nrp1, Nrros, Oas1a, Oas2, Oasl1, Oasl2, Olfml3, Ophn1, Oplah, Id3, Osgin1,
P2rx1, P2rx4, P2rx7, P2ry6, Padi2, Pde2a, Pf4, Phf11b, Pla2g7, Plac8, Plbd1, Plk2, Pmepa1, Ppp1r15a, Prg2, Prkcb, Prkcq, Prss34, Ptafr, Ptgs1, Ptgs2, Pmp22, Rab44, Rasgef1b, Rcsd1,
Rgl1, Rgs1, Rhob, Rhobtb1, Rhoc, Zfp36, Rnf145, Rrad, S1pr1, Scamp5, Sdc3, Sdc4, Sec14l1, Selenop, Sell, Sema4c, Sema4d, Serinc3, Sftpa1, Sftpc, Slc11a1, Slc16a6, Slc2a3, Slc40a1, Lat2, Slc7a8,
Slc9a9, Snx6, Socs3, Sqstm1, St3gal5, Stab1, Stard8, Sytl3, Tbc1d10c, Tbxas1, Timp2, Tln2, Tmem86a, Tnf, Tnfaip3, Tnfrsf11a, Treml6, Trim47, Tsc22d3, Txnip, Vcam1, Vps37b, Zfp36l1, Znfx1

Down-regulated or lower (250):
Dmxl2, Slc7a2, Dbi, Capn1, Vim, Bcar3, Got2, Slc39a11, Lgals3, Mccc2, Fxyd5, Reep5, Atxn10, Cytip, Mycbp2, Aifm2, Itgb2, Gyg1, Serpinb1a, Atp6v1b2, Cd47, S100a6, Galnt12, Mt1, Tcf7l2,
Plxnb3, Pparg, Arl11, Trpv2, Nrp2, Flt1, Naaa, Etfb, Dgat2, Gal, Fabp5, Atrnl1, Plxnc1, Aldoc, Abcd2, Itpripl2, Card11, Ncoa1, Golm1, Sulf2, Tspan32, Phgdh, Ccdc80, Gpat3, Capg,
F10, Fpr1, Emb, Plec, Olr1, Acaa1b, Pgam1, B3gnt7, Kazald1, Dpep2, Slc52a3, Plscr1, S100a10, Atp1a1, Nsf, Tgfbi, Lrrfip1, Capn2, Mapk3, F7, Shtn1, Cyp4f16, Clec4a3, Mgst1, Adcy3,
Mpeg1, Pygl, Tnfaip2, Agpat4, Bhlhe40, Sort1, Vdr, Crip1, Taldo1, Spns1, Gpr137b, Acp5, Tspan5, Hsd3b7, Bzw2, Uck2, Coro2a, Lmo4, Niban2, Ttc39a, S100a1, Gda, Prkar2b, Cluh, Rps18,
Sh2d1b1, Septin9, B4galnt1, Plet1, Marveld1, Clec12a, Fn1, Aldh3b1, Emp1, Cd302, Ccr2, Gm15931, Anxa2, S100a4, Net1, Emilin2, Dip2c, Colgalt1, Plgrkt, Plod3, Spp1, Nfil3, Cav2, Lrrc58, Il18,
Ccdc88a, Snx1, Sirpb1c, Apobr, Mcemp1, Atp13a3, Cidec, Chil3, Cast, Gsr, Mgst3, S100a11, Nceh1, Fkbp5, Anxa5, Dstn, Hopx, Trem1, Aprt, Ahnak, Rhof, Flna, Aplp2, Chp1, Sh3tc1,
Tmem216, Prag1, Myof, Flvcr2, Cd101, Cd9, Idh1, Qdpr, Acaa2, Me2, Eif5a, Rnh1, Pik3r5, Fgr, Ramp1, Fabp4, Atp10a, Unc119, Kcna3, Abhd5, Smpdl3a, Gsto1, Actn1, Pwwp3a, Psat1,
Anxa1, Ldhb, Uqcrfs1, Ceacam1, Megf9, Rassf4, Nus1, AIM1, Tomm6, Acox1, Svil, Perp, Fcnb, Aldoa, Fpr2, Atp5mc3, Slc25a5, Nup210, Ciao2a, Nln, Angptl4, Eno1, Ccn3, Ca4, GM20390,
St7, Klhdc4, Ppfibp1, Fkbp1b, Cyb561a3, Atp5f1b, Gcnt2, Gramd4, C3, Nedd9, Il1rl2, Lpl, Parl, H2az1, Il1rn, Abcc5, Ly75, Matn2, Bnip3l, Lrp8, Tfec, H2-DMa, Cs, Baz1a, Niban1,
Plekhg1, Iqgap1, Nt5e, Anxa4, F11r, Mmp19, Sirpb1a, Pilra, Axl, Olfm1, Tmem14c, Rmc1, Myo1e, Gmcl1, Thbd, Glrx, Eepd1, Prkch, Lsr, Ear2, Tbc1d2, Atp8b4, Ano6, App, Ms4a8a
